Organism: Rattus norvegicus
Source: Enrichr library DrugMatrix
Set type: genes differentially expressed in rat or human cells and tissues after a compound
Resource: https://ntp.niehs.nih.gov/drugmatrix/

Up-regulated or higher (316):
Cd1d1 Glrx3 Snx5 Cct2 G3bp2 Pold4 Il1rap Scp2 Plpbp Uqcrh Exosc4 Dnpep Sec11c Rpl23 Mrpl17 Hspa5 Ldhd Rpl6 Ndufb11 Tm9sf2 Cops9 Chchd3 C1h11orf58 Txndc12 Mrpl14
Gamt Dnajc24 Sod1 Ivd Hebp1 Ammecr1l Iah1 Ntmt1 Psmb4 Thnsl2 Mgat2 Zfand6 Rpsa Fkbp11 Yrdc Fmo5 Gchfr Ftcd Cdc50a Hsd3b7 Hrg Naxd Lrp1 Mif Selenow
Mdh2 Gch1 Ctsh Fmo3 Rps8 Hspe1 Acox2 Chrac1 Vps29 RGD1565157 Mrps7 Cyp3a9 Pabir1 Ethe1 Prodh2 Tmem14c Selenop Aadac Qprt Hdip1 Eci3 Apoo Nit2 Gnpnat1 Ran
Idi1 Atp5mc2 Nit1 Mrpl53 Dnaja2 C2 Dcxr Cox7b Fads1 Ltap1 Cd302 Dus1l Nfe2l2 Slc37a4 Grpel1 Pbld1 Mgst1 Commd6 Pnpt1 Gsta2 Cyp3a23-3a1 Cmc1 Srd5a1 Bckdhb Tgoln2
Rps17 Ndufa3 Ndufs7 Cks1b Mrps33 Acsm2 Ephx2 Nme2 C1galt1c1 Rnaset2 Pfdn5 Apoe Pfkfb1 Usp18 Gclm Echdc2 Usp3 Washc3 Hspb8 Ddc Cox14 Ankrd46 Tmed2 Ndufv2 Glyatl2
Akr7a3 Fbxo9 Krcc1 Rpl35a Ces1c Pdia3 Rab5if Acadvl Gsta3 Kmo Ndfip1 Atp5mf Tmem256 Nr1h3 Timm10 Slc22a18 Bet1 Pgrmc1 Lrpprc Slc10a1 Gemin6 Ephx1 LOC120101643 Prdx1 Tmem205
Pop5 G6pc1 Med21 Gsr Brk1 C5h1orf174 Apoa1 C18h18orf32 Ugt2b15 Mrpl28 Cox5a Inmt Rcl1 Psmb3 Atp5f1d Rab11a Ndufs2 Skic8 Clk4 Serpina10 Pccb Ranbp9 Bkgd Cavin3 Atp5mc1
Rida Crb3 Mtx2 Acat1 Ugdh Cisd1 Tmed7 Smim14 Ebp Mrps23 Rpl32 Lage3 Rps20 Apoa5 Babam2 Rbp1 C3 Ccs Adtrp Itm2c Cmbl Atp6v0b RGD1564906 Tbce Cyp3a18
Mtarc1 Tpd52l2 Mrpl32 Serpina3c Ciao2a Chpt1 Ebpl Psma6 Orm1 Suclg1 Cmpk1 Csad Timcc CES5 Pgcka1 Tubb4b Alb Arap1 Maob Mrpl9 Tmt1a Hsd17b10 Oaf Atp5pb Pebp1
Reep6 Apoa2 Baat Fbxl5 Cp Plbd2 Vkorc1 Txn1 UGT1A6 Ostf1 Rps10 Nek7 Mpc1 Rfk Mbl1 Fmc1 Asgr1 Emc10 Polr2g Eif2s2 Slco1a1 Gstt3 Cbr4 Mvk Tfam
Akr1c14 Fabp2 Cyp2a2 Tbca Timm8a1 Pdia4 Cdo1 Atp5f1a RGD1309362 Cyp2c6 Snrnp27 Lgals8 Lyplal1 Sdhd Cstb Mrpl15 Khk Pdcd6ip Tmem208 Akr1d1 Mterf4 Tmem223 Emc3 Gdi2 Psma5
Park7 S100a16 Phb2 Tspan12 Ndufb8 Pfdn1 Churc1 Btf3 Ppie Selenof Trappc6a Ei24 Yipf1 Rbis Grhpr Lamtor2 Cth Pef1 Ube2e2 Spp2 Ndufa10l1 Eef1b2 Prelid1 Msrb1 Use1
Gbe1 Sc5d P4hb Anp32a Timm23 Me1 Tmem97 Psmb7 Psme1 G0s2 Nubp1 Ugp2 Derl1 Auh Nae1 Cebpa

Down-regulated or lower (284):
Abcb11, Abcc6, Acaa1b, Acaa2, Acadl, Acadm, Acox1, Acsl1, Acta2, Adamts1, Adh1c, Adi1, Adipor2, Adora3, Aif1, Akr1a1, Alad, Aldh3a2, Ang, Apcs, Apoc1, Arf4, Aspg, Tat, Atf3,
Atosa, Atp1b1, Atp2b1, Atp5f1c, Atp6ap2, Avpr1a, Azgp1, Bach1, Banf1, Bsg, Btg2, C1qa, C1qb, C4bpa, C4bpb, C9, Canx, Capn15, Ccdc47, Ccl6, Cd14, Cd74, Cdh17, Cdipt, Cdkn1a,
Cfi, Chst10, Cideb, Clpx, Clu, Col4a1, Comt, Copb2, Cox7a2l, Cpb2, Cpn1, Cpt1a, Creg1, Ctdsp1, Ctsl, Cxcl12, Cycs, Cyp1a2, Cyp2c11, Cyp2c22, Cyp2e1, Cyp4f6, Cyp51, Dapk1, Decr1,
Depp1, Dgat2, Diaph1, Dnase1l3, Uox, Dnlz, Dynll1, Ehhadh, Enc1, Erp29, Esd, F10, Faap24, Fabp1, Fabp7, Fads2, Fbp1, Fcna, Fetub, Flna, Fos, Fth1, Gadd45a, Gars1, Gc,
Gck, Gclc, Gda, Ghdc, Gldc, Glod5, Glul, Gnmt, Gys2, Hacl1, Hal, Hao2, Herpud1, Hmga2, Hmgcs1, Hmgn1, Hp, Hsd17b6, HSD3B, Hspa8, Ibsp, Ier2, Ifrd1, Inhbe, Insig2,
Irf9, Isca2, Itih3, Itih4, Jchain, Jun, Kcna2, Klf6, Pnp, Kynu, Lcat, Ldha, Ldhal1, Lipc, Lman1, LOC120102456, LOC685548, Lsr, Ltbp4, Lypla2, Manba, Manf, Marchf6, Mat1a, Mbd3,
Med1, Mfsd2a, Mgat3, Mmp2, Mpst, Mrfap1, Mrpl43, Mtarc2, Napa, Ndel1, Ndufb10, Nipsnap1, Nlgn2, Nme1, Nptxr, Nrbp2, Nrep, Nudt4, Nupr1, Os9, Otc, P2ry2, Pah, Papss2, Parp16,
Pck1, Pdk4, Pecr, Pemt, Pgam1, Pgap6, Pgk1, Phlda3, Pigr, Pklr, Plaa, Plg, Plpp3, Pmvk, Pnpla2, Pnrc1, Polg2, Pon1, Popdc2, Ppa1, Ppp1r3c, Ppp2ca, Prdx4, Proc, Prodh1,
Prph, Psma2, Psmc2, Psme2, Ptprj, Pts, Pttg1ip, Raly, Rarres2, Rbm8a, Retsat, RGD1561181, RGD1565889, Rnase4, Rnasek, Rnf128, Rpl10a, Rpl12, Rpl29, Rpl39, Rps11, Rps15, Rps3a, Rraga, RT1-Da,
Sar1b, Scn4a, Sdcbp, Sds, Sephs2, Serpina3n, Serpind1, Serping1, Serpini2, Sert1, Sf3b2, Shmt2, Slc22a1, Slc22a7, Slc25a25, Slc27a2, Slc34a2, Slc38a2, Smad5, Sod2, Son, Sparc, Sqor, St3gal6, Stac3,
Stat3, Stmn1, Sult1a1, Sult1e1, Sult2a1, Dst, Tacr1, Tagln2, Taldo1, Tcp1, Tfrc, Tmed9, Tmem150a, Tmem176a, Tpt1, Tsc22d1, Tsc22d3, Tsku, Tst, Ttn, Ube2b, Upb1, Urah, Uso1, Vps51,
Vtn, Wbp1l, Wfdc2, Xpo7, Ythdf1, Zfhx4, Zfp354a, Zfp36, Zfp36l1

Gene set: Dipyridamole-750 mg/kg in CMC-Rat-Liver-5d
